CPC004 A375 6H-chloroxine-10.0
Homo sapiens, Enrichr library LINCS L1000 Chem Pert

Set type: genes differentially expressed after treatment with a drug or compound
Resource: https://clue.io/

Up-regulated or higher (97):
- AKR1B1 (aldo-keto reductase family 1 member B)
- ARHGEF3 (Rho guanine nucleotide exchange factor 3)
- APC2 (APC regulator of Wnt signaling pathway 2)
- COLGALT2 (collagen beta(1-O)galactosyltransferase 2)
- NR0B2 (nuclear receptor subfamily 0 group B member 2)
- NQO2 (N-ribosyldihydronicotinamide:quinone dehydrogenase 2)
- ASB4 (ankyrin repeat and SOCS box containing 4)
- CCL25 (C-C motif chemokine ligand 25)
- HYMAI (hydatidiform mole associated and imprinted)
- PMPCA (peptidase, mitochondrial processing subunit alpha)
- ST3GAL6 (ST3 beta-galactoside alpha-2,3-sialyltransferase 6)
- CCDC59 (coiled-coil domain containing 59)
- NPY (neuropeptide Y)
- ADRA1A (adrenoceptor alpha 1A)
- HLF (HLF transcription factor, PAR bZIP family member)
- ARC (activity regulated cytoskeleton associated protein)
- COPZ2 (coat protein complex I subunit zeta 2)
- AKT1 (AKT serine/threonine kinase 1)
- CCND1 (cyclin D1)
- RARB (retinoic acid receptor beta)
- NPBWR2 (neuropeptides B and W receptor 2)
- PPIL2 (peptidylprolyl isomerase like 2)
- BAIAP2 (BAR/IMD domain containing adaptor protein 2)
- ADSL (adenylosuccinate lyase)
- DTNA (dystrobrevin alpha)
- NOTCH1 (notch receptor 1)
- DICER1 (dicer 1, ribonuclease III)
- RNH1 (ribonuclease/angiogenin inhibitor 1)
- ODR4 (odr-4 GPCR localization factor homolog)
- FLJ42627 (uncharacterized LOC645644)
- ADAMTS7 (ADAM metallopeptidase with thrombospondin type 1 motif 7)
- GAPDH (glyceraldehyde-3-phosphate dehydrogenase)
- EZH2 (enhancer of zeste 2 polycomb repressive complex 2 subunit)
- AASS (aminoadipate-semialdehyde synthase)
- CLDN15 (claudin 15)
- CAPN10 (calpain 10)
- IL16 (interleukin 16)
- UTP14A (UTP14A small subunit processome component)
- CCDC144A (coiled-coil domain containing 144A)
- HOMER2 (homer scaffold protein 2)
- ASRGL1 (asparaginase and isoaspartyl peptidase 1)
- CPD (carboxypeptidase D)
- PLS1 (plastin 1)
- C2CD2L (C2CD2 like)
- ITGB4 (integrin subunit beta 4)
- ACAA2 (acetyl-CoA acyltransferase 2)
- PRCP (prolylcarboxypeptidase)
- AKT3 (AKT serine/threonine kinase 3)
- C11orf71 (chromosome 11 open reading frame 71)
- ABCA6 (ATP binding cassette subfamily A member 6)
- TRPM3 (transient receptor potential cation channel subfamily M member 3)
- GTF2H2B (general transcription factor IIH subunit 2B (pseudogene))
- CMAS (cytidine monophosphate N-acetylneuraminic acid synthetase)
- TBC1D1 (TBC1 domain family member 1)
- ABCA5 (ATP binding cassette subfamily A member 5)
- HNRNPAB (heterogeneous nuclear ribonucleoprotein A/B)
- DMWD (DM1 locus, WD repeat containing)
- ATP2A3 (ATPase sarcoplasmic/endoplasmic reticulum Ca2+ transporting 3)
- ATP6V0E1 (ATPase H+ transporting V0 subunit e1)
- CDH3 (cadherin 3)
- PTK2B (protein tyrosine kinase 2 beta)
- LAMB4 (laminin subunit beta 4)
- GULP1 (GULP PTB domain containing engulfment adaptor 1)
- EPOR (erythropoietin receptor)
- WASHC3 (WASH complex subunit 3)
- LHX1 (LIM homeobox 1)
- ARHGAP19 (Rho GTPase activating protein 19)
- IFT81 (intraflagellar transport 81)
- HAVCR1 (hepatitis A virus cellular receptor 1)
- ATP5MJ (ATP synthase membrane subunit j)
- CDKN2D (cyclin dependent kinase inhibitor 2D)
- APBA1 (amyloid beta precursor protein binding family A member 1)
- EPS8 (EGFR pathway substrate 8, signaling adaptor)
- ANKRA2 (ankyrin repeat family A member 2)
- IGFBP1 (insulin like growth factor binding protein 1)
- BIRC2 (baculoviral IAP repeat containing 2)
- ARIH1 (ariadne RBR E3 ubiquitin protein ligase 1)
- ERLIN1 (ER lipid raft associated 1)
- C6orf62 (chromosome 6 open reading frame 62)
- NR0B1 (nuclear receptor subfamily 0 group B member 1)
- AURKA (aurora kinase A)
- CAPRIN1 (cell cycle associated protein 1)
- ITGB3 (integrin subunit beta 3)
- FBXO9 (F-box protein 9)
- CYP51A1 (cytochrome P450 family 51 subfamily A member 1)
- EIF1AX (eukaryotic translation initiation factor 1A X-linked)
- SMNDC1 (survival motor neuron domain containing 1)
- EI24 (EI24 autophagy associated transmembrane protein)
- CCR9 (C-C motif chemokine receptor 9)
- CEP76 (centrosomal protein 76)
- LAP3 (leucine aminopeptidase 3)
- NR2F6 (nuclear receptor subfamily 2 group F member 6)
- P4HA2 (prolyl 4-hydroxylase subunit alpha 2)
- PNLIPRP2 (pancreatic lipase related protein 2 (gene/pseudogene))
- CCHCR1 (coiled-coil alpha-helical rod protein 1)
- PPP1R14B (protein phosphatase 1 regulatory inhibitor subunit 14B)
- PAX8 (paired box 8)

Down-regulated or lower (28):
DDX17, ALDOA, BCAT1, ASGR2, CDK10, ZNHIT6, PDE4DIP, AK2, ATP8B2, CLEC1B, RACK1, STX4, STAT5B, DDX19A, OXCT1, TALDO1, ACSL5, BABAM2, COPB2, PLEKHH3, ARHGDIB, ZNHIT2, BRF2, ACO2, ECEL1,
ADCY2, TANC2, DAXX
